# CRCGN015_HEPG2_48H:G02

Organism: Homo sapiens
Source: Harmonizome dataset Carcinogenome Chemical Perturbation Carcinogenicity Signatures
Set type: small molecule perturbation
Association: gene-small molecule perturbation associations by differential expression of gene following small molecule perturbation
Measurement: gene expression by L1000 assay

nifedipine 33.66 um perturbation at 48 h in HEPG2 (Carcinogenome)

Increased expression (310):
MTHFD2, IPO13, TRIB3, IMPACT, UBE2L6, H2BC12, SLC27A3, WDR7, MUC16, CUBN, DDIT4, RPGRIP1L, ASNS, INSL5, LCN2, SNX7, APOBR, STEAP3, CAMKV, PTGDR, SCGB2A1, NECAB2, LOC102724560, ANGPTL3, SOX12,
KMO, SLC12A1, ST7L, SERPINI2, PSMB10, DNAI4, KLHL21, CCDC25, SORCS3, NARS1, PPEF1, IFT70A, MTRF1, RNF187, KCNJ4, TTLL1, TMEM109, LRRC8D, C1RL, TMEM35B, TTYH1, NPTX2, ARMCX4, PPOX, DUSP4,
AARS1, IGSF6, AK5, FGF22, CLDN8, TRAPPC6A, ANXA4, GABBR2, CAPN9, FOXI1, TCEAL4, FGD2, KRT15, PHGDH, PRR15L, SLC13A3, ARHGAP8, ATXN10, GSTA1, SARS1, LRAT, MRPS18C, SUPV3L1, MYF5, NUDT13,
CHST1, YARS1, PTN, P2RX3, FGL2, DHX35, RLBP1, ISYNA1, EPB41L1, UGT1A8, MYO1F, SHB, ZNF585B, GNG4, NFIX, CHAC1, RAG2, RERGL, RGS20, GADD45A, SHMT2, CTNND1, SLC7A5, PLA2G1B, NCAN,
SPI1, DZANK1, ITM2B, CREG1, FUT1, ST6GAL1, RAPSN, APOL3, LEFTY1, ZNF623, FCN2, RBM8A, MYO16, ASS1, SLITRK2, SCN2A, IGFBP3, BTBD8, KLK8, SYP, NVL, RALYL, GHR, PDE6B, CCDC92,
TCEANC2, DRC3, MTSS2, SLC27A6, MTRR, ZNF721, TBC1D8B, DPYD, ZFP69B, ZFAND1, MYH4, CCDC198, PSTPIP2, SHISAL1, CLDN14, GUCY1A2, CA7, CPSF7, MYH15, RBPJL, GHRH, IFT27, CIAO3, MS4A2, PLEKHJ1,
DNAJA3, HABP2, BEX4, H2AP, UGT2B28, ARL4C, SCGB1D2, ADGB, AKAP5, NDST3, ST6GALNAC2, GSE1, ENTREP2, LITAF, ZBTB3, SCN3B, PILRA, MLH1, SUSD4, BEST2, CUZD1, PCDH8, SCARF1, CCN5, PRSS16,
SSBP2, KRT81, KCNA10, GAREM1, NDFIP1, ALOX15, SMUG1, SLC22A8, SLC1A4, MOGAT3, DIRAS2, CD8A, MSRA, BTBD2, PIGN, CABP1, HDAC9, PPP1R1A, PSAT1, PLAAT4, PRAMEF10, NEFL, SYN1, ANKS1B, RARRES2,
DNAL4, SCGB2A2, CNNM1, PRAMEF13, BAX, DNAH6, CYP3A7-CYP3A51P, LPA, FCER1G, DNAAF5, MOK, LBX1, HES2, DIPK1A, FRMD4A, ASIC2, CHD9NB, APBB1IP, KCNMA1, TRPC4, RAB43, VAC14, LTC4S, CACNG3, PTPRU,
TMEM158, SV2A, FOXD3, GCG, PRMT8, PTGER2, EN1, PIK3CA, DNAI7, ATF4, UMOD, SLC6A9, ESM1, CBY1, PTPRK, FTO, SLC38A4, ADGRB2, OR3A2, CSRNP3, KIR2DS2, TRIM46, AFM, MAGEF1, APOBEC3C,
GRM2, CDADC1, ST6GALNAC5, EPHX1, PLA2G2F, SYBU, THAP11, ARSL, TAGLN3, DKK3, SLC2A11, CALCR, GPR27, CYSLTR1, TIGD6, DOCK1, BLCAP, RNPS1, KLRF1, FXYD7, PDE6C, XRCC6, MS4A12, SERPINA5, GTF3A,
PADI2, FAM90A1, DEFB1, PTPRB, CD1B, ZNF234, ARL2BP, CRYAB, AMT, GRM7, CAMK1G, LOC102725023, SRY, DUSP10, IMPG1, GDAP2, SCPEP1, ARNT2, CSPG5, RPS6KA6, IQSEC2, SIRPA, ACSM3, ACVRL1, MOCS1,
OSBPL1A, SLC29A3, PDYN, TREH, PYGO1, SERPINA6, SLC18A3, AGBL3, KATNIP, TWIST1

Decreased expression (112):
- CEBPZ (CCAAT enhancer binding protein zeta)
- PSMD10 (proteasome 26S subunit, non-ATPase 10)
- TIMM9 (translocase of inner mitochondrial membrane 9)
- CENPE (centromere protein E)
- PLIN2 (perilipin 2)
- DDX10 (DEAD-box helicase 10)
- APIP (APAF1 interacting protein)
- LOC112694756 (uncharaterized LOC112694756)
- MAPK13 (mitogen-activated protein kinase 13)
- IER3 (immediate early response 3)
- MFAP1 (microfibril associated protein 1)
- SAR1B (secretion associated Ras related GTPase 1B)
- KIFBP (kinesin family binding protein)
- STMN1 (stathmin 1)
- AP5M1 (adaptor related protein complex 5 subunit mu 1)
- FRG1 (FSHD region gene 1)
- RPP38 (ribonuclease P/MRP subunit p38)
- WDR44 (WD repeat domain 44)
- DCPH1 (damage control phosphatase 1)
- RLF (RLF zinc finger)
- CHSY1 (chondroitin sulfate synthase 1)
- CSK (C-terminal Src kinase)
- PSMC6 (proteasome 26S subunit, ATPase 6)
- PSMA3 (proteasome 20S subunit alpha 3)
- EIF5B (eukaryotic translation initiation factor 5B)
- TTC1 (tetratricopeptide repeat domain 1)
- CDKN3 (cyclin dependent kinase inhibitor 3)
- DAAM1 (dishevelled associated activator of morphogenesis 1)
- SACS (sacsin molecular chaperone)
- DNM1L (dynamin 1L)
- TRIM44 (TRIM family member 44)
- SNAPC1 (small nuclear RNA activating complex polypeptide 1)
- PMPCA (peptidase, mitochondrial processing subunit alpha)
- BHLHE40 (basic helix-loop-helix family member e40)
- DYNLL1 (dynein light chain LC8-type 1)
- CKS2 (CDC28 protein kinase regulatory subunit 2)
- ING1 (inhibitor of growth family member 1)
- COX5A (cytochrome c oxidase subunit 5A)
- LBR (lamin B receptor)
- ZDHHC18 (zDHHC palmitoyltransferase 18)
- TLE3 (TLE family member 3, transcriptional corepressor)
- COX6B1 (cytochrome c oxidase subunit 6B1)
- RAB1B (RAB1B, member RAS oncogene family)
- NEDD8 (NEDD8 ubiquitin like modifier)
- IPPK (inositol-pentakisphosphate 2-kinase)
- MRPL12 (mitochondrial ribosomal protein L12)
- NDUFB3 (NADH:ubiquinone oxidoreductase subunit B3)
- RBM28 (RNA binding motif protein 28)
- ABTB2 (ankyrin repeat and BTB domain containing 2)
- TMED1 (transmembrane p24 trafficking protein 1)
- CDC45 (cell division cycle 45)
- PPP1R8 (protein phosphatase 1 regulatory subunit 8)
- TDG (thymine DNA glycosylase)
- ODAM (odontogenic, ameloblast associated)
- SLC5A6 (solute carrier family 5 member 6)
- TRIB1 (tribbles pseudokinase 1)
- COX7B (cytochrome c oxidase subunit 7B)
- CWC25 (CWC25 spliceosome associated protein)
- BATF (basic leucine zipper ATF-like transcription factor)
- ACTG1 (actin gamma 1)
- TBCA (tubulin folding cofactor A)
- UBE2S (ubiquitin conjugating enzyme E2 S)
- POLR2L (RNA polymerase II, I and III subunit L)
- RPL36AL (ribosomal protein L36a like)
- IBTK (inhibitor of Bruton tyrosine kinase)
- EFNB2 (ephrin B2)
- NECTIN2 (nectin cell adhesion molecule 2)
- GABPB1 (GA binding protein transcription factor subunit beta 1)
- PPP2R2A (protein phosphatase 2 regulatory subunit Balpha)
- NAT10 (N-acetyltransferase 10)
- DLGAP5 (DLG associated protein 5)
- E2F6 (E2F transcription factor 6)
- CKAP5 (cytoskeleton associated protein 5)
- PLIN3 (perilipin 3)
- GGNBP2 (gametogenetin binding protein 2)
- UBL5 (ubiquitin like 5)
- PLK1 (polo like kinase 1)
- IDE (insulin degrading enzyme)
- SIAH2 (siah E3 ubiquitin protein ligase 2)
- CAND1 (cullin associated and neddylation dissociated 1)
- DHX29 (DExH-box helicase 29)
- CD320 (CD320 molecule)
- NDUFB1 (NADH:ubiquinone oxidoreductase subunit B1)
- DDX54 (DEAD-box helicase 54)
- TM9SF3 (transmembrane 9 superfamily member 3)
- MKLN1 (muskelin 1)
- TASOR2 (transcription activation suppressor family member 2)
- MRPL46 (mitochondrial ribosomal protein L46)
- MED28 (mediator complex subunit 28)
- SLC25A44 (solute carrier family 25 member 44)
- RBM10 (RNA binding motif protein 10)
- BRMS1L (BRMS1 like transcriptional repressor)
- LARP7 (La ribonucleoprotein 7, transcriptional regulator)
- SHOC2 (SHOC2 leucine rich repeat scaffold protein)
- ASPM (assembly factor for spindle microtubules)
- RIOK2 (RIO kinase 2)
- KIF20A (kinesin family member 20A)
- LCMT2 (leucine carboxyl methyltransferase 2)
- YTHDF2 (YTH N6-methyladenosine RNA binding protein F2)
- ZNF146 (zinc finger protein 146)
- ERGIC2 (ERGIC and golgi 2)
- SCAF8 (SR-related CTD associated factor 8)
- EIF3J (eukaryotic translation initiation factor 3 subunit J)
- CD151 (CD151 molecule (Raph blood group))
- REV3L (REV3 like, DNA directed polymerase zeta catalytic subunit)
- UBC (ubiquitin C)
- YIF1A (Yip1 interacting factor homolog A, membrane trafficking protein)
- UIMC1 (ubiquitin interaction motif containing 1)
- RAI1 (retinoic acid induced 1)
- XPO6 (exportin 6)
- RPL36 (ribosomal protein L36)
- RCOR1 (REST corepressor 1)
